Organism: Homo sapiens
Source: Enrichr library Proteomics Drug Atlas 2023
Set type: proteins whose abundance changes after treatment with a compound
Resource: https://www.nature.com/articles/s41587-022-01539-0

Up-regulated or higher (144):
- ABCC9 (ATP binding cassette subfamily C member 9)
- ANKRD26 (ankyrin repeat domain 26)
- ANKRD39 (ankyrin repeat domain 39)
- ANP32A (acidic nuclear phosphoprotein 32 family member A)
- ANP32E (acidic nuclear phosphoprotein 32 family member E)
- ARHGEF16 (Rho guanine nucleotide exchange factor 16)
- ATP6V1F (ATPase H+ transporting V1 subunit F)
- ATXN7L3 (ataxin 7 like 3)
- BAIAP2 (BAR/IMD domain containing adaptor protein 2)
- BCL2L12 (BCL2 like 12)
- BCL9 (BCL9 transcription coactivator)
- BICRAL (BICRA like chromatin remodeling complex associated protein)
- BLOC1S4 (biogenesis of lysosomal organelles complex 1 subunit 4)
- BRWD3 (bromodomain and WD repeat domain containing 3)
- BTF3 (basic transcription factor 3)
- CACNA1E (calcium voltage-gated channel subunit alpha1 E)
- CALM2 (calmodulin 2)
- CCDC150 (coiled-coil domain containing 150)
- CCDC77 (coiled-coil domain containing 77)
- CYB5A (cytochrome b5 type A)
- DCLRE1C (DNA cross-link repair 1C)
- DDX4 (DEAD-box helicase 4)
- DESI2 (desumoylating isopeptidase 2)
- DOCK11 (dedicator of cytokinesis 11)
- DOLK (dolichol kinase)
- DUS4L (dihydrouridine synthase 4 like)
- E2F8 (E2F transcription factor 8)
- EEF2 (eukaryotic translation elongation factor 2)
- EIF1AX (eukaryotic translation initiation factor 1A X-linked)
- ELOB (elongin B)
- ENO1 (enolase 1)
- EPHA4 (EPH receptor A4)
- ERICH5 (glutamate rich 5)
- EZR (ezrin)
- FABP5 (fatty acid binding protein 5)
- FBXL4 (F-box and leucine rich repeat protein 4)
- FBXO17 (F-box protein 17)
- FITM2 (fat storage inducing transmembrane protein 2)
- FUS (FUS DNA/RNA binding protein)
- GAPDH (glyceraldehyde-3-phosphate dehydrogenase)
- GPI (glucose-6-phosphate isomerase)
- GXYLT1 (glucoside xylosyltransferase 1)
- H1-5 (H1.5 linker histone, cluster member)
- HINT1 (histidine triad nucleotide binding protein 1)
- HIPK1 (homeodomain interacting protein kinase 1)
- HMGA1 (high mobility group AT-hook 1)
- HMGB1 (high mobility group box 1)
- HMGN4 (high mobility group nucleosomal binding domain 4)
- HPD (4-hydroxyphenylpyruvate dioxygenase)
- HSBP1 (heat shock factor binding protein 1)
- HSD17B10 (hydroxysteroid 17-beta dehydrogenase 10)
- HSPA8 (heat shock protein family A (Hsp70) member 8)
- HSPB1 (heat shock protein family B (small) member 1)
- IFIH1 (interferon induced with helicase C domain 1)
- IRF9 (interferon regulatory factor 9)
- ISL2 (ISL LIM homeobox 2)
- JPT1 (Jupiter microtubule associated homolog 1)
- JRK (Jrk helix-turn-helix protein)
- LBR (lamin B receptor)
- MAPRE3 (microtubule associated protein RP/EB family member 3)
- MED22 (mediator complex subunit 22)
- MED8 (mediator complex subunit 8)
- MOSPD3 (motile sperm domain containing 3)
- MRPL46 (mitochondrial ribosomal protein L46)
- MT1E (metallothionein 1E)
- MT1X (metallothionein 1X)
- MTPN (myotrophin)
- NAP1L1 (nucleosome assembly protein 1 like 1)
- NDUFAB1 (NADH:ubiquinone oxidoreductase subunit AB1)
- NDUFB8 (NADH:ubiquinone oxidoreductase subunit B8)
- NHP2 (NHP2 ribonucleoprotein)
- NUCLEOLIN (nucleolin multifunctional protein)
- PDE4A (phosphodiesterase 4A)
- PIM3 (Pim-3 proto-oncogene, serine/threonine kinase)
- PLEKHG6 (pleckstrin homology and RhoGEF domain containing G6)
- PLXNB1 (plexin B1)
- PPIA (peptidylprolyl isomerase A)
- PPP1R14B (protein phosphatase 1 regulatory inhibitor subunit 14B)
- PRDX4 (peroxiredoxin 4)
- RAP1B (RAP1B, member of RAS oncogene family)
- REEP5 (receptor accessory protein 5)
- REX1BD (required for excision 1-B domain containing)
- RGL3 (ral guanine nucleotide dissociation stimulator like 3)
- RNF126 (ring finger protein 126)
- RNF17 (ring finger protein 17)
- RPGR (retinitis pigmentosa GTPase regulator)
- RPL10 (ribosomal protein L10)
- RPL13 (ribosomal protein L13)
- RPL13A (ribosomal protein L13a)
- RPL23A (ribosomal protein L23a)
- RPL24 (ribosomal protein L24)
- RPL27A (ribosomal protein L27a)
- RPL28 (ribosomal protein L28)
- RPL3L (ribosomal protein L3 like)
- RPL7 (ribosomal protein L7)
- RPL9 (ribosomal protein L9)
- RPS15 (ribosomal protein S15)
- RPS20 (ribosomal protein S20)
- RPS28 (ribosomal protein S28)
- RPS29 (ribosomal protein S29)
- RPS3A (ribosomal protein S3A)
- RPS5 (ribosomal protein S5)
- RPS6 (ribosomal protein S6)
- RWDD1 (RWD domain containing 1)
- SERBP1 (SERPINE1 mRNA binding protein 1)
- SH2B2 (SH2B adaptor protein 2)
- SLC4A3 (solute carrier family 4 member 3)
- SMIM12 (small integral membrane protein 12)
- SNRPD2 (small nuclear ribonucleoprotein D2 polypeptide)
- SNRPE (small nuclear ribonucleoprotein polypeptide E)
- SON (SON DNA and RNA binding protein)
- SORT1 (sortilin 1)
- SP100 (SP100 nuclear body protein)
- STMN2 (stathmin 2)
- SUB1 (SUB1 regulator of transcription)
- TACSTD2 (tumor associated calcium signal transducer 2)
- TANC2 (tetratricopeptide repeat, ankyrin repeat and coiled-coil containing 2)
- TGFB1I1 (transforming growth factor beta 1 induced transcript 1)
- THAP9 (THAP domain containing 9)
- TMEM94 (transmembrane protein 94)
- TMPO (thymopoietin)
- TNS2 (tensin 2)
- TPM2 (tropomyosin 2)
- TPM3 (tropomyosin 3)
- TPM4 (tropomyosin 4)
- TPT1 (tumor protein, translationally-controlled 1)
- TSPAN31 (tetraspanin 31)
- TUBB1 (tubulin beta 1 class VI)
- TUBB2A (tubulin beta 2A class IIa)
- TUBB3 (tubulin beta 3 class III)
- UBE2E2 (ubiquitin conjugating enzyme E2 E2)
- UTP14C (UTP14C small subunit processome component)
- VAV1 (vav guanine nucleotide exchange factor 1)
- XTBD1 (XRN2 binding domain containing 1)
- YBX3 (Y-box binding protein 3)
- YWHAE (tyrosine 3-monooxygenase/tryptophan 5-monooxygenase activation protein epsilon)
- YWHAZ (tyrosine 3-monooxygenase/tryptophan 5-monooxygenase activation protein zeta)
- ZBTB12 (zinc finger and BTB domain containing 12)
- ZHX3 (zinc fingers and homeoboxes 3)
- ZNF428 (zinc finger protein 428)
- ZNF564 (zinc finger protein 564)
- ZNF653 (zinc finger protein 653)
- ZNF77 (zinc finger protein 77)
- ZNRF1 (zinc and ring finger 1)

Down-regulated or lower (148):
ABHD2, ADCK1, ADGRV1, AGPAT4, ALG8, ASB1, ATRN, BBS2, BDP1, BSDC1, C1GALT1, C1QTNF3, CCAR2, CD274, CD81, CELSR1, CHAC1, CHRD, CINP, CLK4, COL13A1, COL14A1, COMMD2, COQ2, CPA4,
CTDSP1, CYP24A1, DCAF5, DGAT1, DOP1A, DSTYK, DUSP4, EMC4, EPB41L1, FAM13A, FAM241A, FBXO46, FLNA, FOSL1, FTL, GDF15, GUK1, HGFAC, HIF1A, HIVEP2, IER2, IFRD1, ITGA6, KCNAB1, KDELR1,
KDELR3, KLHDC8B, KLHL15, KPTN, KSR2, LACC1, LAPTM4A, LCP1, LIME1, LINGO1, LOXL2, LRP6, LTBR, MAN2A2, MATR3, MBOAT2, MCFD2, MCL1, METAP2, MFAP1, MTCH1, MTHFR, MTUS2, MYL3, N4BP2,
NECTIN2, NFE2L2, NNT, NPHP1, NRP1, NTSR1, ORC3, OTC, OTX1, P2RX4, PBLD, PIP, PLPP3, PXMP2, PXN, QTMAN, RAP1B, RBM18, REV3L, RNF111, ROS1, SAXO6, SBNO2, SCAP, SCD,
SEC24D, SELENOI, SELENOK, SEPSECS, SERINC1, SESN1, SESN2, SH3D19, SHB, SLC12A4, SLC20A1, SLC25A17, SLC25A46, SLC30A7, SLC31A1, SLC37A4, SLF1, SPPL2A, SQSTM1, SS18L1, STON2, TAF1B, TBC1D20, TBP, TCOF1,
TIMP1, TM2D3, TMEM106C, TMEM263, TMEM38B, TOR2A, TRAF6, TRIB3, TSKU, TXNDC11, UBE2J2, UPP1, VSIG10, VWA1, WASHC2C, ZBTB44, ZFP90, ZNF2, ZNF451, ZNF581, ZNF584, ZNF623, ZNF721

Gene list: Phenylboronic Acid
